# CPC001 VCAP 6H-imd 0354-10.0

Organism: Homo sapiens
Source: Enrichr library LINCS L1000 Chem Pert
Set type: genes differentially expressed after treatment with a drug or compound
Resource: https://clue.io/

Up-regulated or higher (74):
- CHRDL1 (chordin like 1)
- SLC27A3 (solute carrier family 27 member 3)
- ODR4 (odr-4 GPCR localization factor homolog)
- CDHR1 (cadherin related family member 1)
- BTBD2 (BTB domain containing 2)
- BET1 (Bet1 golgi vesicular membrane trafficking protein)
- MNAT1 (MNAT1 component of CDK activating kinase)
- GJB3 (gap junction protein beta 3)
- BCAP29 (B cell receptor associated protein 29)
- PLCE1 (phospholipase C epsilon 1)
- ZNF93 (zinc finger protein 93)
- TRIM13 (tripartite motif containing 13)
- EPS15 (epidermal growth factor receptor pathway substrate 15)
- GRIK1 (glutamate ionotropic receptor kainate type subunit 1)
- ATN1 (atrophin 1)
- STX1A (syntaxin 1A)
- EFCAB11 (EF-hand calcium binding domain 11)
- PLS3 (plastin 3)
- EI24 (EI24 autophagy associated transmembrane protein)
- ENTREP3 (endosomal transmembrane epsin interactor 3)
- JPT2 (Jupiter microtubule associated homolog 2)
- GRID2 (glutamate ionotropic receptor delta type subunit 2)
- FADS1 (fatty acid desaturase 1)
- APIP (APAF1 interacting protein)
- ZNRF4 (zinc and ring finger 4)
- CCL25 (C-C motif chemokine ligand 25)
- ZNHIT1 (zinc finger HIT-type containing 1)
- ERLIN1 (ER lipid raft associated 1)
- SLC30A10 (solute carrier family 30 member 10)
- OLFML2B (olfactomedin like 2B)
- DYNC2LI1 (dynein cytoplasmic 2 light intermediate chain 1)
- PTPN21 (protein tyrosine phosphatase non-receptor type 21)
- CNOT3 (CCR4-NOT transcription complex subunit 3)
- RBM15B (RNA binding motif protein 15B)
- ZNHIT6 (zinc finger HIT-type containing 6)
- ZNF84 (zinc finger protein 84)
- LILRB3 (leukocyte immunoglobulin like receptor B3)
- POP5 (POP5 ribonuclease P/MRP subunit)
- HDGFL3 (HDGF like 3)
- C5 (complement C5)
- CD6 (CD6 molecule)
- ZP2 (zona pellucida glycoprotein 2)
- ABCC6 (ATP binding cassette subfamily C member 6)
- DNAH9 (dynein axonemal heavy chain 9)
- SLC29A1 (solute carrier family 29 member 1 (Augustine blood group))
- CBLL1 (Cbl proto-oncogene like 1)
- ZRSR2 (zinc finger CCCH-type, RNA binding motif and serine/arginine rich 2)
- POLR1HASP (POLR1H antisense, pseudogene)
- JMJD7 (jumonji domain containing 7)
- ACO2 (aconitase 2)
- SNCA (synuclein alpha)
- ZPBP (zona pellucida binding protein)
- RFPL2 (ret finger protein like 2)
- PLXNB1 (plexin B1)
- ZNF839 (zinc finger protein 839)
- PLSCR2 (phospholipid scramblase 2)
- ABCC8 (ATP binding cassette subfamily C member 8)
- C2CD5 (C2 calcium dependent domain containing 5)
- DBH (dopamine beta-hydroxylase)
- JUN (Jun proto-oncogene, AP-1 transcription factor subunit)
- ABI2 (abl interactor 2)
- NOTCH1 (notch receptor 1)
- ASRGL1 (asparaginase and isoaspartyl peptidase 1)
- PPARG (peroxisome proliferator activated receptor gamma)
- HNRNPA3 (heterogeneous nuclear ribonucleoprotein A3)
- STXBP2 (syntaxin binding protein 2)
- ADH5 (alcohol dehydrogenase 5 (class III), chi polypeptide)
- FBXL12 (F-box and leucine rich repeat protein 12)
- DSG2 (desmoglein 2)
- IFT81 (intraflagellar transport 81)
- RIMS2 (regulating synaptic membrane exocytosis 2)
- DCAF10 (DDB1 and CUL4 associated factor 10)
- EPAS1 (endothelial PAS domain protein 1)
- CEP72 (centrosomal protein 72)

Down-regulated or lower (26):
AHNAK, BBX, BCAT1, C3orf36, CD84, CDC42, CHMP6, CMA1, COPB2, CTSD, DERA, EED, FAM120A, FKBP4, GADD45A, GP2, HLA-DMA, HOXD10, LINC01565, MAPKAPK2, PGRMC1, QTGAL, SEC61A2, SESN1, SLC25A14,
SNTB2
